Gene set: SLC11A1
Species: Homo sapiens
Database: Harmonizome dataset LINCS L1000 CMAP CRISPR Knockout Consensus Signatures
Link: https://ncbi.nlm.nih.gov/gene/6556
Set type: gene perturbation
Association: gene-gene associations by differential expression of gene A following perturbation of gene B
Measurement: gene expression by L1000 assay

Increased expression (250):
RPS4Y1, DNMT3A, CA2, CD40, CHEK2, EIF1AY, KDM5D, HBB, KRT19, IGFBP2, CASP2, TSPYL5, MPO, RARRES1, SSR3, PUF60, NETO2, CSTA, GCA, DDX3Y, NDN, MREG, TMSB15A, OIP5, ARID4A,
PLGRKT, GUSBP3, CXCL6, RNF125, CXCL5, ALDH1A2, MS4A1, EIF2S3, FABP4, SELENOP, ADRA2A, SLC6A8, GPM6B, BANK1, MRPS16, PRKACB, RAPGEF5, MS4A4A, CXCL12, HOPX, DHRS3, HSD11B1, TPM2, FAR2, OLFM1,
SORL1, COL4A3, STEAP1, ATG5, LXN, RNASE6, KRT13, NPY1R, SLC47A1, GSTA1, PDE2A, HPGD, SLC16A1, GALNT12, ALDH5A1, AKAP7, TFPI, NUSAP1, AOX1, ZNF652, MYBPC1, LACTB2, SPINT2, GINS1, FLT3,
PLEK, CCNA2, B3GALNT1, LYZ, HHEX, SNCA, AGTR1, SLC15A2, SKAP2, CRABP2, CD200, MCOLN1, CD302, DSCC1, LDB2, DAZAP2, DCK, ACAT2, SERPINB9, MAGEA3, FABP5, FABP7, ENPP2, CLDN7, RAB38,
CLCA4, ALPL, GATM, MMP12, CDH3, LTF, GAPDH, RAB25, ENPEP, LRRC37A3, USP9Y, HS3ST1, SPC25, ZNF226, S100A8, PPP1CB, TCIM, RGCC, E2F8, BIRC5, SLC17A3, GUCY2C, HNRNPL, B4GALT6, POLE2,
LGALS1, ECHDC3, C1orf115, PDE6D, IGSF6, TMEM38B, LPAR1, DNASE1L3, DEPDC1, PDE4B, PLN, REL, CSRP3, RAD51AP1, CRABP1, CEP15, GSTT1, CPA3, TM6SF1, ALAS2, ACADM, SELL, SLC4A1, KIF18A, CDC20,
IMPACT, AHCY, DCXR, NDC1, FTO, RBM3, IDI1, IMPA2, FADS1, HBD, CCL18, VCAM1, EREG, NR1H3, NPL, TFEC, ZNF22, RMND1, PRDX2, GLUL, ARMCX1, CKS1B, CLEC4A, IRAK3, SKIC8,
HIKESHI, CYB5R2, RFWD3, SLC1A1, NTS, PDZK1, PBX1, BCL11A, UQCRC2, SLC35A5, SLC22A4, TUBA1A, TRMT2B, ARRB2, DCAF10, LCK, GCFC2, LYVE1, LSM2, FOXG1, KIF15, ERG, H1-0, AHSP, ELP5,
ADAT1, C1QBP, NES, LAMP3, PLAGL1, RARRES2, FCGRT, SPARCL1, GABRP, RBBP4, ABHD10, ACOT7, SELENOT, CDCA4, TPM4, MSMO1, TBL1XR1, ITGAE, B3GNT2, PPID, CCL14, CDKAL1, ITGB3BP, GPR37, NRN1,
ANPEP, UGT2A3, DLGAP5, EDNRB, RETREG1, CADPS2, POLG2, PITPNC1, FIRRM, ADH1C, NUDT21, NDUFA7, RNF130, ARNT2, HMMR, MTAP, GMCL1, ITGA4, S100A9, PLPBP, NDRG2, CDC6, CNOT8, OAT, TBC1D15

Decreased expression (249):
TM9SF3, XIC, IFIT1, MX1, CASP10, AKR1C2, AKR1C1, APOD, CFB, IFIT3, SLC38A1, PERP, PEG10, AMIGO2, AKR1C3, LCN2, IFI44L, LGALS3BP, KANK1, COL16A1, LYPD1, ISG15, RHOBTB3, AMDHD2, MAMLD1,
SOX9, MX2, IFI27, MYOF, HSPA1A, NAV2, TNFRSF12A, TNFSF10, PGGHG, PLAAT4, TPSAB1, TNFRSF10B, COL9A2, SEMA3C, HMOX1, MXRA5, DEGS1, NEAT1, GPRC5A, COL5A2, BASP1, IGHMBP2, PLK2, SLPI, DSP,
PTCH1, PARP12, GPX2, TENM3, CRISPLD2, EPHB2, ZEB1, BST2, MET, C3, LAMB1, TRIM29, DOCK9, OAS1, APOL1, DYNLL1, TYMP, LEF1, GADD45A, SPINK1, INPPL1, COMP, REEP1, ZNF91, IER5,
KLK11, ENAH, LMNA, KRT14, TM4SF1, RBCK1, PIEZO1, GBP2, PDGFRA, TGFBI, TIMM17B, LAMC1, EGR1, RPS27L, ZC3H12A, LIF, HTRA1, STAT1, HERC6, ENC1, AZGP1, NVL, IFI44, TFPI2, MAPK8IP3,
UBE2L6, SFN, KMT5B, ARHGEF12, EFNB2, COL7A1, PLAAT3, RHBDF1, SERPINA1, JCHAIN, PLXNA1, IGF2R, COL5A1, MSLN, UCP2, DYNC1LI2, OAS3, CD70, TUFT1, ZMYND8, CCL20, REC8, OASL, S100A11, SCGB1D2,
KIF13B, SNAI2, GOLGA8A, SIDT2, SOD3, RTP4, CNOT4, SMAD7, GARS1, CDKN1A, ATP9A, ACAN, JMJD6, SCGB2A2, PDZK1IP1, RNF43, SERPINA5, AKAP8L, IRS1, EIF1AX, SLC20A1, GOLIM4, MEIS2, ABCC10, OSBPL10,
TIMM22, SEC31A, ITGBL1, BAZ2A, IKBKE, ZBTB38, CXCL10, SULT1C2, RSAD2, NXN, MED13, PRB1, AMOTL2, JUNB, CLCN7, GNA11, MVP, FBLN1, PRRC2C, ID4, ENPP1, KLK10, ADCY9, MYRF, DKK1,
AKR1B10, TNS3, NOTCH1, TAP1, SCGB2A1, FUT8, SCUBE2, ITPR3, FLRT2, PIM2, NUPR1, BIK, MINK1, USP47, GATA6, ECM1, STK26, SERPINB8, DPEP1, ELF4, HIP1R, PLXNB2, ZRSR2, AP3D1, PLAT,
BTG2, UBA7, CLTB, TES, C1R, TJP2, ATP6V0E1, DNMBP, PIP, USP7, CFTR, DOHH, INHBB, PROS1, GEM, PGAP6, NOTCH2, IL6, AGR2, MAP4K5, CHPF2, LSS, INPP4B, CAPN15, STK38,
GOLGA4, CDSN, ZC3HAV1, TMEM259, TLK2, GALNT2, SEMA4D, MYO6, NUAK1, CST2, XAF1, COL14A1, L1CAM, DNAJB2, PLEKHA4, TNK2, RXRA, PKD1P1, EIF5B, C11orf24, TRANK1, FOXF2, CPTP, IFIT2
